Organism: Homo sapiens
Source: Harmonizome dataset CMAP Signatures of Differentially Expressed Genes for Small Molecules
Set type: small molecule perturbation
Association: gene-small molecule associations by differential expression of gene following small molecule perturbation
Measurement: gene expression by microarray

Increased expression (98):
- EXTL3 (exostosin like glycosyltransferase 3)
- PRSS22 (serine protease 22)
- MED16 (mediator complex subunit 16)
- PATZ1 (POZ/BTB and AT hook containing zinc finger 1)
- PRKAR2A (protein kinase cAMP-dependent type II regulatory subunit alpha)
- CYP4A11 (cytochrome P450 family 4 subfamily A member 11)
- LUZP1 (leucine zipper protein 1)
- COQ7 (coenzyme Q7, hydroxylase)
- YKT6 (YKT6 vesicular SNARE protein)
- GPX2 (glutathione peroxidase 2)
- RORC (RAR related orphan receptor C)
- PTPRA (protein tyrosine phosphatase receptor type A)
- MPZ (myelin protein zero)
- SH3BP2 (SH3 domain binding protein 2)
- PALM (paralemmin)
- HTR3A (5-hydroxytryptamine receptor 3A)
- EPS8L1 (EPS8 signaling adaptor L1)
- ABHD2 (abhydrolase domain containing 2, acylglycerol lipase)
- SYT2 (synaptotagmin 2)
- HLA-DQB1 (major histocompatibility complex, class II, DQ beta 1)
- MEF2C (myocyte enhancer factor 2C)
- SFTPB (surfactant protein B)
- HLA-DPA1 (major histocompatibility complex, class II, DP alpha 1)
- SEZ6L (seizure related 6 homolog like)
- ZNF211 (zinc finger protein 211)
- PLEKHG3 (pleckstrin homology and RhoGEF domain containing G3)
- CLDN10 (claudin 10)
- NXF2 (nuclear RNA export factor 2)
- MYOC (myocilin)
- TMT1A (thiol methyltransferase 1A)
- KDELR3 (KDEL endoplasmic reticulum protein retention receptor 3)
- NUDT13 (nudix hydrolase 13)
- RPS11 (ribosomal protein S11)
- CXCL12 (C-X-C motif chemokine ligand 12)
- IFT27 (intraflagellar transport 27)
- ZNF821 (zinc finger protein 821)
- NQO1 (NAD(P)H quinone dehydrogenase 1)
- SH2D1A (SH2 domain containing 1A)
- LTB4R (leukotriene B4 receptor)
- EFR3B (EFR3 homolog B)
- YWHAH-AS1 (YWHAH antisense RNA 1)
- GPR107 (G protein-coupled receptor 107)
- LENEP (lens epithelial protein)
- SENP5 (SUMO specific peptidase 5)
- MAX (MYC associated transcriptional regulator X)
- HNF1A (HNF1 homeobox A)
- ATG4B (autophagy related 4B cysteine peptidase)
- PECAM1 (platelet and endothelial cell adhesion molecule 1)
- ATN1 (atrophin 1)
- PDCD4 (programmed cell death 4)
- ZNF79 (zinc finger protein 79)
- NOTCH2 (notch receptor 2)
- PTPRU (protein tyrosine phosphatase receptor type U)
- FSCN1 (fascin actin-bundling protein 1)
- HOXB5 (homeobox B5)
- RAB11FIP5 (RAB11 family interacting protein 5)
- DGCR8 (DGCR8 microprocessor complex subunit)
- EPHB2 (EPH receptor B2)
- FCGRT (Fc gamma receptor and transporter)
- LAD1 (ladinin 1)
- AP3D1 (adaptor related protein complex 3 subunit delta 1)
- RGS1 (regulator of G protein signaling 1)
- CREM (cAMP responsive element modulator)
- OCRL (OCRL inositol polyphosphate-5-phosphatase)
- CDK13 (cyclin dependent kinase 13)
- NADK (NAD kinase)
- PRSS53 (serine protease 53)
- FBXO42 (F-box protein 42)
- CEACAM3 (CEA cell adhesion molecule 3)
- MAP2K7 (mitogen-activated protein kinase kinase 7)
- H2BC10 (H2B clustered histone 10)
- SIGLEC5 (sialic acid binding Ig like lectin 5)
- NUDT2 (nudix hydrolase 2)
- BICRA (BRD4 interacting chromatin remodeling complex associated protein)
- GNL1 (G protein nucleolar 1)
- PLEC (plectin)
- STAT2 (signal transducer and activator of transcription 2)
- TRPV1 (transient receptor potential cation channel subfamily V member 1)
- ZGPAT (zinc finger CCCH-type and G-patch domain containing)
- DDAH2 (DDAH family member 2, ADMA-independent)
- WIZ (WIZ zinc finger)
- ELMO2 (engulfment and cell motility 2)
- IGF1R (insulin like growth factor 1 receptor)
- EXD3 (exonuclease 3'-5' domain containing 3)
- TBL1X (transducin beta like 1 X-linked)
- SNTA1 (syntrophin alpha 1)
- COL10A1 (collagen type X alpha 1 chain)
- HTRA1 (HtrA serine peptidase 1)
- KLHL12 (kelch like family member 12)
- ARNT (aryl hydrocarbon receptor nuclear translocator)
- IFNA17 (interferon alpha 17)
- ACVRL1 (activin A receptor like type 1)
- CCDC40 (coiled-coil domain 40 molecular ruler complex subunit)
- GGA1 (golgi associated, gamma adaptin ear containing, ARF binding protein 1)
- PIP4K2B (phosphatidylinositol-5-phosphate 4-kinase type 2 beta)
- AP3S2 (adaptor related protein complex 3 subunit sigma 2)
- VPS26C (VPS26 endosomal protein sorting factor C)
- SLC2A5 (solute carrier family 2 member 5)

Decreased expression (100):
- ACADM (acyl-CoA dehydrogenase medium chain)
- ATP6V0E2 (ATPase H+ transporting V0 subunit e2)
- AVEN (apoptosis and caspase activation inhibitor)
- AZI2 (5-azacytidine induced 2)
- C1D (C1D nuclear receptor corepressor)
- C1orf54 (chromosome 1 open reading frame 54)
- CCDC6 (coiled-coil domain containing 6)
- CD302 (CD302 molecule)
- CDKN1A (cyclin dependent kinase inhibitor 1A)
- CEP72 (centrosomal protein 72)
- CERT1 (ceramide transporter 1)
- CLN6 (CLN6 transmembrane ER protein)
- CNP (2',3'-cyclic nucleotide 3' phosphodiesterase)
- COCH (cochlin)
- COMMD8 (COMM domain containing 8)
- COX7A2 (cytochrome c oxidase subunit 7A2)
- CPOX (coproporphyrinogen oxidase)
- CSGALNACT2 (chondroitin sulfate N-acetylgalactosaminyltransferase 2)
- CTNNB1 (catenin beta 1)
- CTSD (cathepsin D)
- CYB5R3 (cytochrome b5 reductase 3)
- DENND1B (DENN domain containing 1B)
- DNAAF2 (dynein axonemal assembly factor 2)
- DNMT1 (DNA methyltransferase 1)
- DVL1 (dishevelled segment polarity protein 1)
- DYNC1LI1 (dynein cytoplasmic 1 light intermediate chain 1)
- EMP3 (epithelial membrane protein 3 (MAM blood group))
- ENTPD6 (ectonucleoside triphosphate diphosphohydrolase 6)
- FAM222B (family with sequence similarity 222 member B)
- FCGR2B (Fc gamma receptor IIb)
- FCHSD2 (FCH and double SH3 domains 2)
- FTH1P5 (ferritin heavy chain 1 pseudogene 5)
- GALNT11 (polypeptide N-acetylgalactosaminyltransferase 11)
- GATC (glutamyl-tRNA amidotransferase subunit C)
- GBF1 (golgi brefeldin A resistant guanine nucleotide exchange factor 1)
- GLOD4 (glyoxalase domain containing 4)
- GMEB1 (glucocorticoid modulatory element binding protein 1)
- GNG10 (G protein subunit gamma 10)
- GPN3 (GPN-loop GTPase 3)
- GRWD1 (glutamate rich WD repeat containing 1)
- HACD2 (3-hydroxyacyl-CoA dehydratase 2)
- HIRA (histone cell cycle regulator)
- HSPA4L (heat shock protein family A (Hsp70) member 4 like)
- ITGAV (integrin subunit alpha V)
- JMJD4 (jumonji domain containing 4)
- KIF20B (kinesin family member 20B)
- KIFC1 (kinesin family member C1)
- KTN1 (kinectin 1)
- LAMTOR2 (late endosomal/lysosomal adaptor, MAPK and MTOR activator 2)
- LSM1 (LSM1 homolog, mRNA degradation associated)
- LYRM2 (LYR motif containing 2)
- MAEA (macrophage erythroblast attacher, E3 ubiquitin ligase)
- MAPK3 (mitogen-activated protein kinase 3)
- MAPKBP1 (mitogen-activated protein kinase binding protein 1)
- METTL18 (methyltransferase 18, RPL3 N3(tau)-histidine)
- MT1HL1 (metallothionein 1H like 1)
- NARS2 (asparaginyl-tRNA synthetase 2, mitochondrial)
- NEDD8 (NEDD8 ubiquitin like modifier)
- NFE2L2 (NFE2 like bZIP transcription factor 2)
- NOL6 (nucleolar protein 6)
- OGDH (oxoglutarate dehydrogenase)
- ORC2 (origin recognition complex subunit 2)
- PAGR1 (PAXIP1 associated glutamate rich protein 1)
- PAQR3 (progestin and adipoQ receptor family member 3)
- PBK (PDZ binding kinase)
- PEMT (phosphatidylethanolamine N-methyltransferase)
- PLA2G4A (phospholipase A2 group IVA)
- PNRC1 (proline rich nuclear receptor coactivator 1)
- POP1 (POP1 ribonuclease P/MRP subunit)
- POTEKP (POTE ankyrin domain family member K, pseudogene)
- PPIP5K2 (diphosphoinositol pentakisphosphate kinase 2)
- PRRG4 (proline rich and Gla domain 4)
- RARS1 (arginyl-tRNA synthetase 1)
- RCBTB1 (RCC1 and BTB domain containing protein 1)
- RIOK2 (RIO kinase 2)
- RLIG1 (RNA 5'-phosphate and 3'-OH ligase 1)
- RPRD1A (regulation of nuclear pre-mRNA domain containing 1A)
- RWDD3 (RWD domain containing 3)
- SERINC1 (serine incorporator 1)
- SMNDC1 (survival motor neuron domain containing 1)
- SMURF2 (SMAD specific E3 ubiquitin protein ligase 2)
- SREBF1 (sterol regulatory element binding transcription factor 1)
- STEAP3 (STEAP3 metalloreductase)
- STK39 (serine/threonine kinase 39)
- TIPIN (TIMELESS interacting protein)
- TMEM14A (transmembrane protein 14A)
- TMEM158 (transmembrane protein 158)
- TMEM168 (transmembrane protein 168)
- TPCN1 (two pore segment channel 1)
- TRAPPC11 (trafficking protein particle complex subunit 11)
- TUBA1A (tubulin alpha 1a)
- UBE3C (ubiquitin protein ligase E3C)
- VIPAS39 (VPS33B interacting protein, apical-basolateral polarity regulator, spe-39 homolog)
- ZCCHC8 (zinc finger CCHC-type containing 8)
- ZNF12 (zinc finger protein 12)
- ZNF14 (zinc finger protein 14)
- ZNF217 (zinc finger protein 217)
- ZNF652 (zinc finger protein 652)
- ZNF654 (zinc finger protein 654)
- ZW10 (zw10 kinetochore protein)

Set: diltiazem-2032
